Organism: Mus musculus
Source: Enrichr library HDSigDB Mouse 2021
Set type: gene signatures collected for Huntington's disease research
Resource: https://www.hdinhd.org/

Genes (827):
Cyp2r1, Tyk2, Fbxo2, Gtf2b, Ovgp1, Elane, Kcnd1, Map4k1, Pou2f1, Tmem169, Rfx2, Ecrg4, Mcemp1, Prkab2, Rell2, Gpc2, Nfe2l3, Sh3bp4, Tspyl2, Mapre3, Gripap1, Fbln5, Cdcp1, Efemp2, Xylt2,
Robo3, Ccdc136, Sting1, Nkd2, Epb41l5, Rassf7, C1qtnf6, Acp6, H2bc12, Dennd6b, Dyrk3, Pkn3, Sort1, Slc16a11, Tent5c, Ppp1r16b, Tmem106c, Ypel1, Hacd4, Tubb4a, Ppfia3, Lzts3, Crat, Six5, Icam5,
Pwwp3a, Spry1, Rad9a, Glipr2, Tbcd, Pgap3, Eno3, Cdc7, Ulk1, Hcfc1r1, Wfs1, Tnk2, Cdkn2c, Prpf3, Lrrc20, Odad3, Cxcr2, Adm2, Clhc1, Unc45a, Arhgef2, Gamt, Colq, Tmem175, Susd4,
Pou4f1, Efna1, Rem2, Alpk2, Lgals6, Ctla4, Irf3, Chst12, Clec12a, Nlgn2, Slc35f2, Pcsk5, Ppp1r12c, Mfge8, Amt, Spon1, Nipsnap1, Slco4c1, Hddc3, Itgam, Nrm, Mt3, Csnk1e, Phf13, Amot,
Plxna3, Gpat3, Prg2, Rasal1, Trim69, Srebf1, Vamp1, Fam181b, Cdh23, Flywch1, Naa10, Dgat1, Hsd17b6, Rtn2, Muc1, Phldb1, Fam193b, Ypel3, Cpsf4, Zdhhc19, H3c13, Dnajb2, Cdk5rap3, Asprv1, Ano8,
Ubtd1, Zgpat, Axin2, Rsrp1, Layn, Khnyn, Icos, Cldnd2, Oplah, Slc44a1, Tmem59l, Plcd1, Morc4, Susd3, P3h1, Sp100, Il3ra, Reep6, Tmod4, Gnrh1, Gprasp3, Itpr3, Arl4a, Sgce, Olr1,
Jup, Lypd3, Wbp1, Col7a1, Sh3bgrl2, Rpl8, Itgb1bp2, Pde6h, Adgre1, Stmn3, Cd5, Grin3b, Rnase4, Eif4g3, Cercam, Pfkfb4, Ap4b1, Stard10, Tnfsf4, Plekhf1, Itm2c, Arhgap32, Stambpl1, Foxd2, Lama5,
Rapgef3, Kctd17, Jsrp1, Plaat3, Cbx7, Pfkm, Slc25a23, Slc2a3, Lyst, Stag3, Rgl2, Pdzd4, Pold4, Ddx24, Npdc1, Trabd, Lzts1, Il18rap, Cdk9, Trib3, Trnp1, Spn, Fndc11, Foxo4, Ptpn7,
Extl2, Eml3, Arid3b, Rinl, Cd6, Cep95, Jag2, Cadm1, Arl3, Hemk1, Ptgs1, Myl6b, Telo2, Wdr33, Mxra7, Sav1, Acsf2, Ppp1r13l, Sp140, Tut1, Ablim2, Tafa1, Fxyd7, Eno2, Mbd6,
Cxcr6, Fzd3, Rims3, Mapk8ip3, Nrgn, Cpt1b, F5, Clec5a, Ankrd6, Plekhg2, Cavin1, Ttc21a, Lrg1, Wrap73, Plxdc1, Hapln4, Pced1a, Bcl11b, Fdxr, Coro6, Mamld1, Tmem14a, Adamtsl5, Pgghg, Nsmf,
Cmtm8, Ccr9, Iqgap3, N4bp2l2, Clip3, Kiss1r, Rps6ka5, Fermt2, Sgsm2, Scarf2, Fxyd2, Mutyh, Cr2, B4galt3, Akap8l, Tmem200a, Cldnd1, Dbn1, Tnfrsf1b, Rbm33, Tubg2, Rab24, Cldn15, Cnot12, Cldn12,
Lmbr1l, Cdk18, Syt11, Bsdc1, Adamts6, Wdcp, Laptm4b, Vps13d, Gfi1, Lpin2, Szt2, Myom1, Wdr59, Dll1, Rundc3a, Tsen54, Mamdc4, Atxn7l2, Rnf157, B4galt4, Ssh3, Praf2, Plekha5, Kir3dl1, Amdhd1,
Zmynd15, Ap3m2, Lta4h, Stat4, Syngr1, Pcolce, Nod2, Dtx3, Gdpd5, Hnrnpdl, Vcl, Hdhd3, Tut4, Cdrt4, Srrm2, H2bc21, Myo1a, Upp1, Dgka, Them6, Cldn7, Sec31b, Rab11fip5, Rgs11, Ccdc14,
Pan2, Pcnx2, Fyn, Nfe2, Mturn, Pomt1, Csnk1g2, Nrbp2, Wdr27, Ctc1, Asb6, Tjp3, Slc29a1, Fam184a, Trim7, Prr7, Fam234a, Cdc42ep4, Ddit4, Isyna1, Ltc4s, Kmt5c, Erp27, Txlnb, A4galt,
Garre1, Ckb, Fgf11, Dlk2, Tnnt1, Psrc1, Cdc42ep5, Tmem71, Septin6, Tcea2, Mtarc1, Atp23, Gpx3, Bicdl1, Cyp2s1, Dennd2c, Fez1, Emilin1, Fads3, Sh2d2a, Ap1g2, Trpm4, Bex3, Bspry, Map3k6,
Mllt6, Tmem141, Card10, Syne4, Mettl17, Atg16l2, Mvd, Nsun5, Pacsin1, Kank3, Alpi, Lrig1, Cdk2, Pam, Sytl3, Acacb, Gzmk, Zbtb48, Phlpp2, Fxyd1, Pomgnt2, Yjefn3, Nt5c3b, Ang6, Ak1,
Hip1r, Maged1, Selenom, Pygo2, Sucnr1, Ndfip2, Prrt3, Fbxl15, Wnt10b, Xpc, Gspt2, Pttg1, Stard5, Rexo5, Mpz, Atp2b4, Elovl4, Cxcr1, Mtmr11, Nlrp12, Pnma2, Il16, Slc20a2, Nme3, Asns,
Plekhg3, Crocc, Prrt2, Fhod1, Nrtn, Htra1, Caly, H2bc14, Cenpv, Gsto2, Dhrs13, Pstpip1, Vmp1, Mapk3, Rhoc, Nectin3, Fcho1, Itga3, Cfap410, Golga7b, Abhd8, Samd14, Pfkp, Nudt10, Il24,
Il18r1, Myo1g, Klrg1, P2rx1, Maoa, Tcea3, Babam2, Tmem145, Shisa2, Slc22a17, Fsd1, Mib2, Mpzl1, S100z, Tmem140, Sema4f, Hspa2, Slc25a37, Srrt, Rdh13, Syngr3, Fhl1, Sarm1, Cyfip2, Kcnh3,
Map3k7cl, Jarid2, Vps9d1, Gabbr1, Ica1, Mypop, Acta2, Actn4, Zdhhc11, Tbc1d2b, Wdr54, Npas1, Bcl9, Serpini1, Abca3, Snrnp70, Nabp1, Rala, St8sia1, Fcsk, Taf1d, Fpr1, Qtgal, Lrch4, Tlcd3b,
Bcat2, Dmac1, Col6a2, Traf1, Tkfc, Gpr68, Zbtb21, Fbxo44, Prc1, Asap3, Top3b, Tubb3, Mst1, Cep70, Crip2, Adarb1, Spsb3, Vamp5, Frs3, Accs, Ripk3, Pros1, Snrpn, Nmrk1, Izumo4,
Epha1, Pdlim7, Fam241b, Rhbdd2, Hmgcl, Nphp3, Crip1, Lpcat4, Pidd1, Sox12, Upk1a, Lrrc56, Sirt4, Btn2a2, Crygs, Col18a1, Spg7, Ces4a, Eml2, Rras, Ankzf1, Gng8, Ikzf4, Hdac3, Mrpl55,
Tsen34, Tbl1xr1, Smg7, Stx16, Mxd1, Camk2n1, Trpc1, Xpnpep2, Mex3b, Gprasp2, Plekhb1, Plxnb1, Ntn5, Fgfrl1, Hsf4, Bcorl1, Mboat7, P4ha2, Strada, Baiap2l2, Itgb7, Wdr6, Adhfe1, Adam28, Lhx2,
Piezo1, Itga5, Klhdc1, Paxx, Tead2, P3h3, Prxl2a, Smad3, Fbxl16, Pnp, Neil1, Wnt10a, Radx, Lztr1, H2bc15, Pnpla7, Dennd3, Kifc2, Sv2a, Trim46, Nipal3, Cd96, Fyco1, Rhebl1, Ephb6,
Klf12, Rogdi, Abca7, Qpct, Bmerb1, Vwf, Trip10, Clk1, Dhdh, Cep68, Flot1, Mcm7, Bnipl, Sox8, Man2a2, F2rl1, Gata3, Nktr, Cacna1f, Pcsk1n, Nmb, Snai3, Icam2, Slc26a6, Pth2,
Ccnd2, Apba3, Aldoc, Zbtb16, Ocel1, Sgsm3, Tbl1x, Tceal9, Fbln7, Sytl2, Cubn, Llgl1, Eef1a2, Ptp4a3, Slc25a34, Card19, Armcx2, Podxl2, Pofut2, Itprip, Baiap2l1, Plekhg4, Gzma, Emd, Def8,
Ubqlnl, Rgs16, Pilrb2, Map3k12, Cd70, Stpg1, Sparc, Tuft1, Spsb1, Map4k2, Synm, C1rl, Myo1d, Pmch, Speg, Gnl1, Capn11, Mrpl43, Faah, Zp3, Tmub1, Patj, Icam4, Cmtm4, Serpine2,
Atp6v1e2, F12, Cplx1, Plcg1, Col9a2, Lamtor4, Arap3, Gdpd3, Zscan18, Cxcr3, Ypel4, Reck, P3h4, Bcl6, Adgra2, Cep85, Rdh5, Nt5dc2, Apbb3, Tm7sf2, Kcnn4, Arhgap33, Rnf24, Clybl, Slc41a3,
Adcy4, Mlph, Phf19, Mzb1, Csad, Rab3ip, Stx1a, Tmc4, Lrrc1, Cox19, Cers4, Cib1, Mgp, Dnm1, Cel, Noxa1, Ltbp4, Mob3b, Gse1, Mdc1, Prkaa1, Kcnmb1, Prdm8, Zbtb5, Rpl37rt,
Slc29a2, Zfp90, Pdzd7, Als2cl, Cd2, Tcfl5, Sh2d3c, Syp, Tspan7, Cnfn, Ahdc1, H2bc6, Uckl1, Ier5, Pla2g4b, Atp6v0e2, Caprin2, Cntnap1, Pias3, Foxc1, Rabac1, Nav1, Pcgf2, Habp4, Myadm,
Dusp16, Tspan9, Hook2, Bricd5, Filip1l, Tmem44, Asphd2, Zmiz2, Rpl39l, Cnpy4, Echdc2, Alox5ap, Armcx4, Nrsn2, Spink2, Myo1c, Ptk2, Angptl6, Sirpa, Nckap1, Dnah1, Acadvl, Rasgef1a, H2aj, Gpc4,
Elapor1, Myh10, Dact3, Mrgbp, Acyp1, Mecp2, Cst6, Frmd6, Metrn, Rnft2, Prkcz, Ctif, Ralgps1, Ptov1, Smarcd3, Irf1, Adrb2, Kctd13, Sh2d1a, Galr2, Tpst1, Il1a, Cgn, Mical1, Id2,
Ppp1r35, Cpeb3, Scmh1, Gpr171, Ppm1n, Akap17b, Ttc39c, Kctd21, Trpt1, Cbr3, Otud5, Mllt11, Tmem9, Capn12, Spint2, Gchfr, Adgrl1, Fgf9, Dnajc12, Mad2l2, Septin4, Cpt1c, Ccnd1, Dnhd1, Bivm,
Cdk6, Plac8

Gene set: Genes Up-Regulated In Genes Changed In HDACi 4B Treated Vs Untreated Friedreich Ataxia Patient Blood Cells GSE30933
Study: GSE30933
